MCF7_Valproic acid sodium salt_10µM_24h
Homo sapiens, Harmonizome dataset Sci-Plex Drug Perturbation Signatures

Valproic acid sodium salt 10µM perturbation in MCF7 cell line at 24h timepoint (Sci-Plex)

Set type: drug perturbation
Association: gene-drug perturbation associations by differential expression of gene following drug perturbation
Measurement: gene expression by RNA-seq

Increased expression (500):
TFF1, SLC39A6, IGF1R, LRP1B, DSPP, SULF2, GREB1, INPP4B, CELSR2, SDK1, PABPC1, NRCAM, ESR1, NEBL, ERBB4, TMEM150C, NOS1AP, PLXDC2, SQLE, FZR1, ARID2, RACK1, RPS2, HMCN1, MKI67,
ANKRD11, EMP2, PRRC2C, EVL, CALR, CHLSN, PAN3, SFXN2, SMARCC1, RPLP2, RANBP17, MAN1A2, HSP90B1, NCAM2, ADIPOR2, JARID2, GLI3, MAML3, TRIM33, MALRD1, DTNA, NHS, COX8A, OSBPL10, SLC7A2,
RPL12, CAMKMT, WDR59, ATXN7, MDN1, CXXC5, DST, RPS29, LY6E, DIDO1, TMBIM6, CST3, KTN1, CTSD, ZCCHC7, TET3, PGR, DCAF5, NUCKS1, RABL6, APBB2, ADGRG6, SHROOM2, PERP, DNMBP,
SMYD3, MIPOL1, PTPRG, CLSTN1, MBOAT7, HDGF, RBPMS, MGP, DIP2B, MYO5C, CD63, GBE1, OGA, SLC19A1, NINL, THSD4, LIN9, TENM3, MYOF, GAN, BMAL2, CDK5RAP2, ZFAND3, SFTPA2, KDELR1,
CLASP2, AGPAT3, BMPR2, SLCO3A1, SLC44A1, RPS24, WDR45, FHIP1A, CASK, SNX14, RSF1, PRKCA, SS18L1, TBCK, SETD5, RAD9A, PPP1R13B, RPL8, MAP3K5, RPS3, CERS6, MEGF9, PTPN13, CA4, CTCF,
LONRF2, SRRM2, DSTYK, ZMYND8, ZNRF1, XBP1, LRRFIP1, CDV3, PTGES2, HERC4, SDF4, RPN2, DGKH, RPL34, PTK2, STRN3, CEP128, GFRA1, GATAD2B, ITSN1, PTPRE, NIN, RBM6, PSMA7, GATA3,
ZBTB4, PRIM2, VTI1A, ARID4B, CD47, BARD1, SERPINA2, GSK3B, OS9, UBE2G1, ROCK1, RAP1A, UBE4A, BRI3BP, NRP1, USP48, ANKRD28, MYO9A, ZNF786, FAM193A, ABTB2, HNRNPUL1, MAPKAP1, LNPEP, TAMM41,
PRPF38B, IMMP2L, AKAP9, SEPTIN9, CBFA2T3, ZFC3H1, DNAJC3, UTRN, ASAP2, GTF2IRD1, PCLO, KBTBD2, TOP2A, CMTM4, SULF1, RGS17, GNPNAT1, XPO4, CTNND2, SLC12A2, C6orf141, POM121C, DPYD, COL4A5, SSR1,
GLRA3, ASXL2, COASY, ABR, BRAF, PTPRJ, BPTF, MAGI3, SSR2, IFT88, DGKE, AKAP13, AOPEP, UBE2E2, LTBP1, NCOA3, RAB31, MED27, ABLIM1, PPP4R3A, REEP5, EPC2, SLC38A2, DNAJB14, PARN,
CHD6, ATP9A, SLC9A1, ARHGEF3, RPLP0, ANKRD12, MRPL13, RPS13, NOTCH2, UBTD2, BAZ2B, INVS, CCAR1, PUM3, PRPF8, MNAT1, GNAI2, ERMP1, TBL1X, PTPRA, EIF5B, PSMB6, SSBP3, CLOCK, CERCAM,
NSMCE2, TMED9, GYS1, FAF2, UBP1, RABGAP1, CKAP2, SRSF10, PATJ, GAA, SH3D19, CRYBG1, PIF1, CCDC137, PTPN1, TRAPPC10, RPS23, MICU1, RAB7A, SIL1, UNKL, MARK2, KHSRP, RPL36A, LMAN2,
YME1L1, TMEM64, TTC17, CCDC6, RCAN2, ZNF75D, NAA16, SLC11A2, GPC6, LRP6, TPD52L1, ROBO1, SLC35E1, RALGAPA1, SELENOS, NEMF, GOLGA8B, NUP107, GTF2I, ATP2B4, PTP4A1, RXRA, PLEC, ELK4, TBC1D9B,
PPM1L, RFC5, ZNF43, TMEM178B, DCDC2, DHDDS, THBS1, SETD2, BCAS1, GNB1, RTN4RL1, PHC3, CDC42SE2, RBPJ, CAMSAP1, ZNF430, SYNGR2, SPTAN1, MSI2, NT5C2, ERCC6L2, CENPF, SRSF11, IP6K2, FBXL17,
ETF1, RPRD1A, SMARCA4, EMB, CHD4, OLA1, GPHN, SREK1IP1, BCAS3, THEM4, EPRS1, RPS15A, REEP3, SGCG, DNAJC11, CCND1, CDCA4, AP2B1, NDUFA13, PPM1A, PDZRN3, MPHOSPH10, SLC30A6, BICDL1, MLH3,
SPTSSB, HNRNPR, ACBD6, UHRF2, MCC, NECTIN1, KIF1C, MTMR4, GPBP1L1, RBM28, CUTA, EXD3, SLC35B1, GSE1, MBTD1, USP32, CUL2, MPG, SYMPK, TPBG, PREX1, MGAT4A, MAIP1, DOK7, PACS1,
ZNF431, ANKS1B, PROC, FAM149B1, LYPD6B, BMERB1, PLEKHA7, RET, NAA50, SNF8, SLC35H1, ST14, CHD3, SCLT1, UBE3A, RBL1, SRMS, MYCBP2, UBE2K, JMJD1C, CDON, PTPN14, NOVA1, RPL18, PHLDA2,
AFG1L, FKBP3, WHRN, ATRNL1, PNRC1, ZNF26, FIBP, TBC1D31, ST3GAL1, TMEM131L, ARRDC1, ZMYM4, CNOT10, CA5B, RFC3, ARHGAP11B, WASL, PPP1R8, FGFR1OP2, NBEAL1, PPP1R12A, ZSCAN5A, SNX24, NDUFV3, NELFCD,
PITPNC1, TRAM2, RRM2, ATL2, SCARB2, SRGAP2C, FUT8, KIF13A, ABL1, URGCP, AIG1, FOXJ3, TBC1D22A, ZNF212, INO80, FDPS, FXYD3, B4GALT5, PSMB7, CCDC150, TMEM65, PDCD11, LDAH, SLC4A10, KCMF1,
RPS9, SERPINA3, UBE2O, AP3B1, TTC23, CALM1, HSP90AB1, QSER1, RPL35A, ATRAID, XPR1, INPP4A, ATP2C1, FOXK2, TMEM245, ZFP36L1, GOLGB1, MLEC, POLR1A, CTDSPL2, PUDP, ZNF611, CATSPERG, IFT81, RB1CC1,
PIKFYVE, BLTP3B, ITGB4, MAPK8, MTHFD2, UBE2M, WSB1, IFT140, TARS1, PRR14L, MBNL1, ANXA7, RSPRY1, RRAS2, ZNF518A, ZNF609, SECISBP2L, PRDM2, XKR6, TTYH3, SDCCAG8, PIK3R1, BLTP1, RPL5, PRR11

Decreased expression (500):
KRT8, TPM4, YWHAZ, WWOX, VMP1, APPBP2, IGFBP5, TRIM37, H3-3B, UGDH, AGAP1, KRT18, SEMA3C, ACTN4, SYTL2, CCSER1, LDLR, NHERF1, SIPA1L1, GPRC5A, HIF1A, CLIC4, CNKSR3, MTDH, BASP1,
PFN1, ATAD2, KAT6B, LLGL2, CLTC, AFF4, ADAMTS19, B4GALT1, TMTC2, KRT19, MYO1E, LRBA, RPL35, CYRIB, DAAM1, RDX, ADCY1, RPL23A, PLK2, CCNI, SQSTM1, FGF13, HSP90AA1, STXBP5, MRTFA,
ITGB1, DCAF7, TMCC1, DSTN, RPL28, RC3H2, HDGFL3, PMEPA1, CELF1, PPM1D, EXT1, SRPK2, EZR, GNA14, EDF1, THRB, BRIP1, PPM1G, GLG1, RPS11, S100A10, PUM1, ARL3, SASH1, SYAP1,
NRIP1, TANC2, SMAD3, RBM39, BRCA1, ZNFX1, RAD51B, IFI6, GPATCH8, CEMIP2, RSU1, PAWR, MDM2, AREG, ERBIN, VPS72, EXOC4, BMPR1A, SENP6, ASCC3, CRIP2, PIK3CB, TAOK3, FBXW7, HS3ST3A1,
TM9SF3, CBX5, AP2M1, CPA6, REV3L, TBC1D9, AGO3, RREB1, ENO1, RFX7, BRK1, FRS2, ARID4A, MAST4, RPS14, CMIP, LOC112694756, CCT3, COPE, ANXA2, EIF4G3, TGFB2, STRBP, SKIL, SNTB2,
LARP1B, TMED10, POTEF, ZSWIM6, SLC25A25, EIF2AK2, EPB41L2, STAT1, SPOP, LATS2, NRBP1, ZHX2, SLC39A11, ITPKC, EIF4B, BZW2, RHEB, POLA1, MCM7, DIAPH2, MMS22L, DIP2A, RAD18, NRDC, SUPT16H,
TCF7L2, ZNF292, TUBB, SHISA9, HDLBP, WAC, SSR4, PRKCH, NFE2L1, ABHD18, GINS1, TOP1, RAB11FIP1, FANCA, DLG5, PTPRF, NOP58, TNKS2, EPS15L1, ABHD17C, FAU, CCDC47, EEF1A2, ACTN1, RMND5B,
HELZ2, RAB40C, FLNA, ELF2, PICALM, PRKAR2A, RAD21, CHD9, RALGAPA2, TNPO1, ARHGAP21, ATXN1, CLPTM1, UBA6, ITPRID2, NIPSNAP1, ERC1, CALM2, JAK1, RALY, PODXL, TOP6BL, MYH9, AP2A1, RMND1,
GRB2, SKA2, FNDC3A, CREB1, GABPB2, ITGAV, HECW2, S100A11, FKBP8, WDFY3, MASTL, MROH1, GPD2, ST6GALNAC2, MACROD2, RPS8, XIAP, TASP1, CERT1, TBL1XR1, RAB5A, STK10, BRCC3, DCTN5, NUP62,
GALNT6, ZMYND11, DDX42, FBXO34, MRPS25, FOXK1, MBOAT1, EIF3B, OPHN1, NFAT5, CSRP1, TPI1, GOLGA2, CAPZB, PIK3C2A, XPO5, SRP54, RERE, PER2, TUFT1, RPL31, BBX, PCNT, IPO9, GNAQ,
MACC1, MTSS1, PKM, ISG15, TMBIM4, USP3, KLF6, IWS1, TPM3, USP7, RNF43, EXOC6B, LAMTOR4, DLG1, TSC22D2, PGRMC2, PBX3, FIGN, HDHD3, CYTH1, CPSF1, DNM1L, RARA, CELSR1, THOC7,
SUGP2, SIK3, SHOC2, ADAM15, PRPF40A, NOL11, SCAF11, PCYT1A, SLC38A10, PXDN, ATAD2B, SYNE2, CBX3, TRIR, SENP2, GLE1, TENT2, C21orf58, FGD4, FOXN3, UST, WDR37, MRTO4, SMCHD1, TPR,
UBN2, CHEK2, GNPDA1, HMOX2, SF1, EIF3H, RPRD2, CSNK1G3, HLTF, FHIT, MPHOSPH8, TIMP3, CNNM2, RPTOR, TRAPPC9, CLU, ARHGAP10, RAB10, AKIRIN1, PRDX2, HUWE1, SINHCAF, RBL2, TOPBP1, PITPNA,
COL5A1, USF3, TMC4, EIPR1, ZC3HAV1, AATF, ARHGAP35, GNA13, ARB2A, SLC43A2, RALGPS2, ILF3, RUNX1, IFI27, PPP4R1, SENP5, NR2C2, ASH1L, SETD1B, LITAF, SND1, SLC9A2, CCT2, ABHD2, DHX15,
CPSF2, CNOT2, SLC31A1, ABCC3, KDM4C, ATL3, DCAF4, GNAS, MRPS18A, UBR2, GAPDH, SPATS2, ATN1, SP100, RPL32, GDI2, RPL14, ATP2B1, TNPO3, LAGE3, DOP1B, CUL4B, ZC3HC1, S100A13, SLC71A2,
NCOA2, PTPRN2, GIPC1, PHIP, KRT10, CHD8, RBM10, ZMIZ1, FAF1, EDC3, DCTN1, CACNG4, UACA, SIDT1, ADGRV1, NIBAN2, KIF14, BABAM2, GINS2, IER5L, ADI1, AGGF1, APRT, UBL4A, GABPB1,
PIP5K1A, ABI2, COBLL1, PPM1H, YAF2, CNOT1, RASAL2, USP11, N4BP3, FARS2, DYNLL2, IQCB1, ANP32B, LGALS3, PLEKHF2, MTX2, LRIG1, GPATCH2L, EEA1, ZNF146, NFX1, UCP2, ALDH5A1, CLIP1, COG4,
ATXN7L1, DMXL1, SEPTIN11, GOLGA4, LRRC41, UQCRC1, SNRPA1, HS6ST3, INTS2, SLC2A1, HIPK3, SEC31A, TUT7, FOS, NME1, RC3H1, TCEA1, TLE1, MYADM, RBBP5, RRP36, D2HGDH, NBPF1, BMP7, SNRK,
MZT2A, DEGS2, SMIM14, MRPS35, PIAS2, CFLAR, TMED8, TSLIG1, SCUBE2, PDE4D, RIPOR3, MAP4K3, RYBP, AK1, DCP2, GALNT10, USP8, ZNF644, USP34, TPX2, TOMM70, ZZEF1, ANKRD13C, TMEM87A, LMBR1,
SNRPD2, CCT6A, ABHD11, MOB1A, DMTF1, UBE2H, ANKS1A, UNC45A, SYT1, FAM91A1, COX5B, AACS, BCKDHB, PNKD, BAZ1B, NOM1, ABCA2, MARVELD3, ASPH, ZNF804B, WWTR1, SSBP2, RRP12, RALA, SEL1L
